# MCF7 TANESPIMYCIN 10NM 24H

Organism: Homo sapiens
Source: Enrichr library Sciplex Drug Perturbation Signatures 2025
Set type: genes differentially expressed after treatment with a drug or compound
Resource: https://jaspar.elixir.no/

Up-regulated or higher (500):
TUG1, AURKA, CPNE1, CLTC, PPP3CA, STARD10, SET, SYNJ2BP, PLEKHA6, PERP, AGR2, KDM5A, ADCY9, HIVEP3, ZDHHC20, BAZ2A, TAOK1, ARL15, TXNIP, ATRNL1, RBL2, PRRC2B, PTBP3, GNB1, PTPN1,
ZFAND3, SCAMP2, TPD52L1, ZMYM4, LAMP2, WSB1, TTC3, NHERF1, MKLN1, ARB2A, FLNA, CACNG4, FBH1, ADAM17, KIAA0319L, RAD23B, IGFBP4, IREB2, LRBA, TP53, HSPA1A, MALRD1, DDX6, VTA1, PLIN3,
AMFR, WBP1L, RPL3, HMGB1, SVIL, MAVS, CPNE3, KAT6B, TMEM164, PRR11, ARHGEF9, AGO3, MAP4K3, HLA-E, ABR, RNFT1, PIGX, CAPNS1, PTEN, PREX1, SLC7A2, GPHRA, PITPNC1, STARD13, PTPRG,
PURB, TAPBP, CKAP2, TYW1B, MROH1, PLXDC2, FNBP4, LRPPRC, BASP1, SLC24A3, NCAM2, GSE1, RNF115, CALCR, GPATCH2, SEC63, TPT1, TATDN1, MUC1, KLHL36, KDM5B, BDP1, DSTYK, ANKIB1, YIPF4,
PDCD4, AP3B1, VKORC1L1, SMG1, NUMA1, PXDN, EDEM3, CDK19, CPT1A, ICA1, SIAH2, SLC38A1, GRB2, MARK3, RPRD2, NAALADL2, REV3L, COX6A1, H2BC5, WDR26, NCOA2, C5AR2, ARHGEF11, COASY, DYNLL2,
SIPA1L1, PPP1R12A, PPP1CB, PIEZO1, NUCKS1, PPM1K, DNM2, PIP5K1A, UBE2G1, SLC39A6, CSDE1, GK5, ARFGEF2, HP1BP3, HARS1, ZFHX3, CTSD, DSCAM, ZNF43, TM7SF3, MYOF, COL4A5, DLGAP3, BCAS1, ZNF251,
CHEK2, LPGAT1, PAWR, RACK1, NPAS3, UBR5, METTL16, THSD4, CCT4, DEPTOR, RBM6, ZNF217, SETD2, TGOLN2, KLK11, YEATS2, RPS2, ABCC5, OSBPL9, ARHGAP10, CENPF, ENSA, ARID2, SACK1B, MAPK6,
ESYT2, HIPK2, FBXL17, BCL9L, PRKCE, PTK2, EVI5, ABL2, SMARCC2, SCAF11, DNAJA1, PTPN13, VPS13B, DCDC2, CST3, RPS8, HS3ST3A1, SEC31A, UBE4B, SERP1, DIP2B, CLU, TMEM120B, PTPRF, KPNB1,
HERC1, WIPF1, AKAP9, UGCG, UBE2E1, STX16, RPS4X, AP1G1, ERC2, USP42, H2AC6, SLC25A2, ATP2C1, SNTB2, ARSD, ANKRD28, FAM234A, CNKSR3, ATOSA, TMOD3, NPNT, SRRM2, PJA2, BRWD1, KCNK6,
NEK7, MPP2, CHD3, HS6ST1, RPL30, WASF2, FOXO3, ALCAM, EFCAB14, NKAIN1, LMBR1, SSR1, COG7, CSNK1A1, H3-3B, VHL, ARHGAP24, KMT2A, NPEPPS, TFDP2, ADAMTS19, PIK3R1, ABI2, ZNF609, PGR,
ZNF703, SETDB1, TMED8, SMIM44, APPBP2, SETD5, ZKSCAN1, SEC16A, PIKFYVE, PRKAR1A, RAB3GAP1, MED13, BRD2, MYCBP2, HDAC8, BIRC6, OTUD7B, KMT2C, CDC27, AOPEP, DNAJC13, H2BC8, BPTF, PCMTD1, PRSS23,
USP8, TNRC6A, ZNF675, SLC44A2, LATS2, ELOVL2, CELF1, USP9X, CAMSAP2, ERBB3, C1QTNF6, VPS53, ARSG, SLC35E1, RPS7, RPL38, MB21D2, SLC19A2, YME1L1, ATF7IP2, KDM4B, KLHL5, EPHB4, PANK3, PHF21A,
BICRAL, ATP5F1E, TPR, GOLGB1, PPIP5K2, NOTCH3, VGLL4, CTNND2, CHD1, APP, COL5A1, MTDH, DST, TASOR2, TOP6BL, SFXN2, MIA3, GPR107, DSPP, HSP90AB1, NT5C2, UBXN2A, RAB14, PDPR, AMOTL1,
MTPN, EPS8, BLTP1, DNM1, MXD4, LRRC58, ACTR2, SLC11A2, GREB1, PPP6R3, DCAF7, PRDX1, RPL15, MYO1E, NOS1AP, NRG3, SLC37A1, TMBIM6, EIF4G3, PRKAR2A, PKN2, DDI2, SLC43A2, TRPS1, RTN3,
ANKRD17, TMED10, ZFC3H1, CLASP2, NUBPL, RB1CC1, PLD3, SLC22A5, GLRA3, PRRC2C, MAP2K5, DZIP3, HSPA8, TOM1L1, EPHA4, TUBA1A, MACROD2, CERS2, NONO, ZMYND8, SENP6, ACYP2, CREBBP, RNF223, STC2,
NIPBL, TOB1, ATRX, MBTPS1, ARTN, ERH, SEL1L, UBXN4, MAP4, NXNL2, TMPRSS4, FHIT, RPL13A, NEMF, ZC3H13, SEZ6L2, UBE2K, HSP90AA1, TM7SF2, KMT5B, KPNA6, EIF3A, PKIB, UBE2H, ADGRG6,
MAP3K3, USP34, AHNAK, XPNPEP3, HMGN1, CD47, TIAM2, EPS15L1, ZNF346, PNRC1, SLC38A12, SPECC1, BBX, TACC1, IRS1, HDLBP, MTSS1, CYB561, ATP6V1G1, MDM2, DLG1, ITPRID2, LDAH, RHOBTB3, OGA,
TRIP11, GATAD1, GRHL2, FBP1, MBOAT7, RDX, CCNI, DNAAF9, PATJ, RAB6A, TMEM181, AMZ1, PRPF6, ECE1, SOS2, MACF1, USP33, SH3BP5, JAK1, MED13L, WDR44, CAPRIN1, PLEC, CIZ1, SLC38A2,
PPP4R3B, SOS1, HCFC1, MMAB, WWP1, TEAD1, RC3H1, SMIM14, HSPH1, NRIP1, SIN3A, GATA3, FKBP4, HUWE1, SRGAP1, ITPK1, NR3C1, HNRNPU, ARHGAP5, GPBP1L1, MECP2, RALGAPA1, EIF4G2, EPS15, FREM2,
APLP2, CEP170, CALR, SGCG, SERINC1, JAK2, PTPN14, ACAD10, CHD6, GNAS, FMN1, SPOPL, G3BP1, AHCYL1, ZMYND11, LARP4B, NPM1, CBFA2T2, EPB41L5, CMBL, SCARB2, NCOR1, CD55, TRIM33, ARL6IP1

Down-regulated or lower (499):
RBMS1, SCMH1, RAP1B, KNL1, ZNF367, DIAPH1, THUMPD1, ARFGEF1, CLIP1, SLC1A5, SCAI, UNK, PPDPF, TRAF3, SPIRE1, NT5DC3, TAF3, TRIM37, ERBB4, OXR1, BTBD2, H2AX, PDXK, MNX1, VPS51,
SLC7A1, SSR4, PARD6B, TUFM, GATAD2B, PMEPA1, STAU1, STK39, ZFR, TANC2, FZR1, FARSB, SULF2, GNA14, NCAPG2, ABTB2, CBX4, CYP1B1, PCM1, NF2, UBAP2, YWHAE, PDXDC1, GLYR1, OSBPL10,
VTI1A, EVL, TFF1, UHRF2, SMC4, GTF2IRD1, RAD18, PCNT, KRT8, TPM3, EGR1, COBLL1, GPRC5A, NEDD4, PDE6D, SNRPA, FAF1, SELENOI, PSEN1, CEP78, ESRP1, ATXN2, MTA3, MAD1L1, VDAC2,
ENO1, TRAPPC9, SEPTIN9, JARID2, RAB31, RPL6, PRPF3, CSRP1, MCM4, CARMIL1, CLSTN2, MICU1, POLA2, RPL39, NACC1, SCD, SH3D19, KAZN, FBXW7, SAE1, ATP9A, NAV1, MCM9, ASAP1, TSC22D1,
FOSB, ALMS1, JUP, XRCC2, SFXN5, SYTL2, INPP4B, GPR137C, VPS41, KLF6, SKIL, TMEM178B, EIF3I, TMEM64, PLEKHH2, IGF1R, FANCI, STRBP, MYL6, NPC1, SPRED2, PFN1, SCCPDH, GART, BMP7,
SRRM1, MAP2K1, GREB1L, USP37, FERMT2, AKAP13, PTPRE, RBM39, SAPCD2, CHPF, CENPN, FANCC, CDK5RAP2, TTF2, MLLT3, DARS1, R3HDM1, LLGL2, SORT1, CDYL, JPT1, RFC2, RPLP2, SMAD3, RPL14,
LUC7L, LSR, HDAC4, SAP30BP, RFX3, BUD23, HIBADH, LMNB1, RXRA, MYO6, VMP1, DNPEP, DDX17, ABCC3, HSPB1, CDK17, S100A10, MYL12A, AFAP1, NME1, SLC20A2, PIF1, SNRNP70, MYH9, H2AJ,
ABL1, AGAP1, SSH2, XYLB, DOP1B, NCOA3, CFAP161, TIMP3, KYNU, TBC1D2, PLEKHA7, ZCCHC7, ADGRV1, STIL, VPS28, SLC25A3, PCED1B, ZNF766, SLC3A2, FHIP1A, PARD3, TUBB, FOXK1, ATP8A2, PKM,
MYBL2, TMCC1, SUCLG2, SACK1H, AGFG1, MBD5, CDK14, GCN1, EIF4G1, ST3GAL1, FGF13, CCT2, LUZP1, TUBD1, ATAD2, KNTC1, TK1, MAP3K5, TRIO, SIK3, MACC1, FOXP1, CLTA, BCAS4, TIAM1,
HNRNPA1, SFMBT2, ERRFI1, CUEDC1, NECTIN2, H4C3, STAT1, SYNE2, PPA2, ZFP36L1, ST6GALNAC2, SERPINA3, KRT18, BRIP1, SHLD2, DAAM1, TIMELESS, RHEB, HPCAL1, PPIB, DDB2, GTF3C1, MAST4, LEMD2, BSG,
SRPK2, FOCAD, ARHGAP26, BMPR2, GMDS, NUP210, ESYT1, LOC112694756, CENPP, NEBL, EZH2, DGKH, GALNT15, TECPR2, ATP2A2, SLC27A4, POLA1, UBE2D2, KIAA1671, UGDH, MPP3, SENP1, MAPK1IP1L, RAN, NCEH1,
TPM4, RPL23A, TTLL10, EIF4EBP2, EZR, SLC7A5, USP32, UBTD2, POTEF, VAC14, TCF7L2, CDR2, NRCAM, ANO10, LDLRAD4, VCL, NOP58, PEAK1, RBL1, DNMBP, GLCCI1, RBM47, RPS6KB1, MELK, GID8,
ARPC2, UBL3, ATL2, HAT1, RAD51B, PI4KA, RPL36, CBL, NSMCE2, MSI2, MECOM, RUNX1, SLF2, PRKCA, KIF5B, NUP205, DYRK1A, CADPS2, REXO2, SEMA3C, CLIC4, MKI67, BZW2, MCM6, RASA2,
PLCB1, MED12L, PCNX1, RPS27, MZT2B, TANC1, PA2G4, KRT19, CHSY1, SIPA1L3, RC3H2, SYT12, CKAP4, SIMC1, WDHD1, MRTFA, CDCA4, FCHSD2, UBA2, RRP12, CRADD, ABCC1, PIP4K2A, LAMC1, KHDRBS1,
PPP6R2, NHS, ISG15, RMND1, EXOC6B, HNRNPAB, SMYD3, MYO10, NCK1, BTBD7, CELSR1, MACROD1, ACTR3, EMP2, ARL3, PACS1, SND1, SIDT1, UBC, XRN1, USP25, INPP4A, BUB3, ELOB, GINS1,
PTRH2, XPO1, RASAL2, RBPMS, SCAF4, AREG, P4HB, ESR1, SYK, LRP5, DUT, NDUFB9, SERINC5, LRP1B, MSL2, TMTC2, SKA2, APBB2, VRK1, ODF2, SRP72, PRKDC, CCNF, NSD2, FAU,
GALNT10, PPM1E, ITGB5, USP36, RBFOX2, LIMD1, RNF168, SLC9A8, HNRNPF, XRCC3, RFWD3, NPDC1, FANCA, THADA, LDLRAD3, CLDN3, KPNA3, RPS6KA5, DNA2, NFX1, SPIDR, RPL35A, EEF1B2, XPO5, KDM2A,
BRCA1, KIF23, POLR2A, MASTL, ASS1, DIS3L2, GPATCH8, BICDL1, RNF24, SLCO3A1, SNRPD2, GAREM1, ATP8B1, DHDDS, EPB41L2, GNAQ, ROCK1, PITPNB, TNRC18, LDLR, MAP7, PICALM, RNASE3, TPI1, MCM7,
CDT1, FUT8, FGF12, TSPAN15, CASK, MICU2, COX8A, GIPC1, ZNRF3, CAMTA1, PKMYT1, IFI6, AFG2A, DTNA, RNF38, MEF2A, PBX3, GPHN, PANK2, NIN, CA4, SPATS2, CD63, DLG5, TMSB10,
TNFRSF21, EIF1, SLX4IP, PDIA4, HDAC2, KLHL22, GAPDH, DBNDD1, BTBD9, STX8, RCOR1, MAGI3, SMURF1, PCLAF, UBTF, ACACA, TBC1D12, BRD4, DRAM1, ELOF1, TAF15, KIF18B, TTC39B, B4GALT1
